Organism: Homo sapiens
Source: Harmonizome dataset Tahoe Therapeutics Tahoe 100M Perturbation Atlas
Set type: drug perturbation
Association: gene-drug perturbation associations by differential expression of gene following drug perturbation
Measurement: gene expression by RNA-seq

Increased expression (100):
COL5A1 PLOD2 PLEC KCNMA1 EXT1 COL6A3 NAV1 CD44 TRIO FN1 MYH9 VEGFA SEPTIN9 DCBLD2 GBE1 HMGA2 DST EEF2 ASPH FLNA NDRG1 SERPINE1 ITGA3 COL6A1 MYO10
MPRIP ANXA2 HSPA8 P4HB AGAP1 SIPA1L1 MACF1 COL6A2 LAMC1 ZBTB38 ENO1 LOXL2 HUWE1 MLPH HIVEP2 MSN ATXN1 PRKCA EGFR PITPNC1 WNK1 PTPRM SMAD3 RFX8 PCBP3
SMYD3 ACTN1 CRIM1 LPP CLMP EEF1A1 UACA PRELID2 ERRFI1 COL7A1 SIPA1L3 DOCK5 ACTG1 ARHGAP22 VCL HSP90AA1 INTS6 PFKFB4 AHNAK BPTF CAPN2 JARID2 NAV2 FAT1 PABPC1
ANKRD28 BICD1 NALF1 LHFPL2 IGF1R RAI14 LOC112694756 LAMB3 FLNB TPM3 SAMD4A STC1 MICAL2 SFTPA2 HNRNPA1 NCOR2 DYNC1H1 GLIS3 TGFB1 MAP4K4 LRRFIP1 ABL2 PODXL PMEPA1 CALR

Decreased expression (100):
- PTMA (prothymosin alpha)
- HSPA5 (heat shock protein family A (Hsp70) member 5)
- ELL2 (elongation factor for RNA polymerase II 2)
- VIM (vimentin)
- FAM13A (family with sequence similarity 13 member A)
- TMSB10 (thymosin beta 10)
- NAMPT (nicotinamide phosphoribosyltransferase)
- USP3 (ubiquitin specific peptidase 3)
- ZNF292 (zinc finger protein 292)
- IER3 (immediate early response 3)
- RLF (RLF zinc finger)
- RBPJ (recombination signal binding protein for immunoglobulin kappa J region)
- ERO1A (endoplasmic reticulum oxidoreductase 1 alpha)
- WDR45B (WD repeat domain 45B)
- RNMT (RNA guanine-7 methyltransferase)
- SPAG9 (sperm associated antigen 9)
- OGA (O-GlcNAcase)
- LCORL (ligand dependent nuclear receptor corepressor like)
- FAM162A (family with sequence similarity 162 member A)
- RTN4 (reticulon 4)
- KMT2E (lysine methyltransferase 2E (inactive))
- FTL (ferritin light chain)
- GOLGA4 (golgin A4)
- MIS18BP1 (MIS18 binding protein 1)
- RNF145 (ring finger protein 145)
- RNF24 (ring finger protein 24)
- MIMS1 (mitochondrial inner membrane structural 1)
- KDM3A (lysine demethylase 3A)
- ADM (adrenomedullin)
- APBB2 (amyloid beta precursor protein binding family B member 2)
- CXCL8 (C-X-C motif chemokine ligand 8)
- NPEPPS (aminopeptidase puromycin sensitive)
- QKI (QKI, KH domain containing RNA binding)
- PSMD14 (proteasome 26S subunit, non-ATPase 14)
- NUP58 (nucleoporin 58)
- SEC24A (SEC24 homolog A, COPII component)
- CLEC1B (C-type lectin domain family 1 member B)
- HILPDA (hypoxia inducible lipid droplet associated)
- WSB1 (WD repeat and SOCS box containing 1)
- KDM5B (lysine demethylase 5B)
- BTG1 (BTG anti-proliferation factor 1)
- NGLY1 (N-glycanase 1)
- MAP3K2 (mitogen-activated protein kinase kinase kinase 2)
- SLC25A36 (solute carrier family 25 member 36)
- TPX2 (TPX2 microtubule nucleation factor)
- RPS24 (ribosomal protein S24)
- GNAS (GNAS complex locus)
- NOP58 (NOP58 ribonucleoprotein)
- UBA6 (ubiquitin like modifier activating enzyme 6)
- SGO2 (shugoshin 2)
- ATP13A3 (ATPase 13A3)
- RICTOR (RPTOR independent companion of MTOR complex 2)
- MT2A (metallothionein 2A)
- TM9SF3 (transmembrane 9 superfamily member 3)
- HELZ (helicase with zinc finger)
- FBXO42 (F-box protein 42)
- ARID4B (AT-rich interaction domain 4B)
- TOP2A (DNA topoisomerase II alpha)
- HP1BP3 (heterochromatin protein 1 binding protein 3)
- MARCHF6 (membrane associated ring-CH-type finger 6)
- MXI1 (MAX interactor 1, dimerization protein)
- RPLP1 (ribosomal protein lateral stalk subunit P1)
- HBP1 (HMG-box transcription factor 1)
- PDPK1 (3-phosphoinositide dependent protein kinase 1)
- PNISR (PNN interacting serine and arginine rich protein)
- INSIG2 (insulin induced gene 2)
- KLF7 (KLF transcription factor 7)
- RBM39 (RNA binding motif protein 39)
- SBF2 (SET binding factor 2)
- S100A6 (S100 calcium binding protein A6)
- UGCG (UDP-glucose ceramide glucosyltransferase)
- G2E3 (G2/M-phase specific E3 ubiquitin protein ligase)
- KHDRBS3 (KH RNA binding domain containing, signal transduction associated 3)
- ZMYM2 (zinc finger MYM-type containing 2)
- LGALS1 (galectin 1)
- HERC3 (HECT and RLD domain containing E3 ubiquitin protein ligase 3)
- EGLN1 (egl-9 family hypoxia inducible factor 1)
- SUCO (SUN domain containing ossification factor)
- TRA2A (transformer 2 alpha homolog)
- NUCKS1 (nuclear casein kinase and cyclin dependent kinase substrate 1)
- RNF168 (ring finger protein 168)
- CENPE (centromere protein E)
- RYBP (RING1 and YY1 binding protein)
- PPP2R2A (protein phosphatase 2 regulatory subunit Balpha)
- FOXO3 (forkhead box O3)
- HIF1A (hypoxia inducible factor 1 subunit alpha)
- RPL35A (ribosomal protein L35a)
- ADAM9 (ADAM metallopeptidase domain 9)
- DDIT4 (DNA damage inducible transcript 4)
- TIMP1 (TIMP metallopeptidase inhibitor 1)
- CNOT8 (CCR4-NOT transcription complex subunit 8)
- IRS2 (insulin receptor substrate 2)
- TTK (TTK protein kinase)
- CDC73 (cell division cycle 73)
- DUSP6 (dual specificity phosphatase 6)
- CENPF (centromere protein F)
- HDAC3 (histone deacetylase 3)
- GARS1 (glycyl-tRNA synthetase 1)
- PTPN12 (protein tyrosine phosphatase non-receptor type 12)
- PLAUR (plasminogen activator, urokinase receptor)

Set: TAK-733_HOP62
TAK-733 perturbation in HOP62 cell line (Tahoe Therapeutics)
